Organism: Homo sapiens
Source: Harmonizome dataset Tahoe Therapeutics Tahoe 100M Perturbation Atlas
Set type: drug perturbation
Association: gene-drug perturbation associations by differential expression of gene following drug perturbation
Measurement: gene expression by RNA-seq

Increased expression (100):
GAPDH, HILPDA, SOD2, VIM, NUP58, TRIO, BIRC3, NAMPT, WAC, SNX14, YBX3, LDHA, FNDC3B, CXCL8, ENO1, ITGA2, SLC2A3, NAV2, HNRNPA2B1, SDC4, PKM, RBM39, UBC, MATR3, ITCH,
UACA, SPAG9, DGKD, ERO1A, MAP1B, GBE1, SLMAP, MCTP1, MORF4L1, ITGB1, PCBP2, PRKCE, BIRC6, SEPTIN2, ANXA1, EIF4G2, ATXN1, TOP2A, ZNF292, PLOD2, ERC2, AKAP13, ACTN1, STAT3, DNER,
TRA2A, CDCP1, ZC3HAV1, TFG, ECT2, YWHAZ, CTNNA1, RTN4, RBFOX2, NAP1L1, PBX3, TPST1, ANKRD37, PIKFYVE, SRPK2, SGO2, MCL1, GSK3B, MIS18BP1, TPD52, PDE8A, ABL1, NGLY1, CAPRIN2, CTNNAL1,
BIRC2, HNRNPC, ATP13A3, CKAP2, USP37, TPX2, RAB1A, RBPJ, NEDD4, PTPN12, SMAD5, ARIH1, PUM2, ELF2, PIK3C3, HBP1, INSIG1, PJA2, RNASE1, PDGFA, UGCG, UBR4, ITPR2, CCNB1, HOOK2

Decreased expression (100):
- TMSB10 (thymosin beta 10)
- TPT1 (tumor protein, translationally-controlled 1)
- FTL (ferritin light chain)
- ZSWIM6 (zinc finger SWIM-type containing 6)
- RPS25 (ribosomal protein S25)
- RPS6 (ribosomal protein S6)
- INTS6 (integrator complex subunit 6)
- HSPA5 (heat shock protein family A (Hsp70) member 5)
- RPL19 (ribosomal protein L19)
- HNRNPH1 (heterogeneous nuclear ribonucleoprotein H1)
- RSRP1 (arginine and serine rich protein 1)
- UBE2E2 (ubiquitin conjugating enzyme E2 E2)
- RPS13 (ribosomal protein S13)
- RPS20 (ribosomal protein S20)
- RPL34 (ribosomal protein L34)
- OSMR (oncostatin M receptor)
- RPS29 (ribosomal protein S29)
- RPLP2 (ribosomal protein lateral stalk subunit P2)
- TBCA (tubulin folding cofactor A)
- YWHAE (tyrosine 3-monooxygenase/tryptophan 5-monooxygenase activation protein epsilon)
- ACTG1 (actin gamma 1)
- GPATCH8 (G-patch domain containing 8)
- SMC4 (structural maintenance of chromosomes 4)
- GPHN (gephyrin)
- PITPNC1 (phosphatidylinositol transfer protein cytoplasmic 1)
- FUS (FUS DNA/RNA binding protein)
- LOC112694756 (uncharaterized LOC112694756)
- EGR1 (early growth response 1)
- ASH1L (ASH1 like histone lysine methyltransferase)
- EEF2 (eukaryotic translation elongation factor 2)
- HERC4 (HECT and RLD domain containing E3 ubiquitin protein ligase 4)
- EIF5B (eukaryotic translation initiation factor 5B)
- SAMD4A (sterile alpha motif domain containing 4A)
- WWTR1 (WW domain containing transcription regulator 1)
- SLC38A2 (solute carrier family 38 member 2)
- USP34 (ubiquitin specific peptidase 34)
- MT2A (metallothionein 2A)
- SRGAP1 (SLIT-ROBO Rho GTPase activating protein 1)
- ZNF721 (zinc finger protein 721)
- TUBB4B (tubulin beta 4B class IVb)
- IMMP2L (inner mitochondrial membrane peptidase subunit 2)
- KIF16B (kinesin family member 16B)
- BICD1 (BICD cargo adaptor 1)
- UQCRB (ubiquinol-cytochrome c reductase binding protein)
- ATF7IP (activating transcription factor 7 interacting protein)
- BOD1L1 (biorientation of chromosomes in cell division 1 like 1)
- CMIP (c-Maf inducing protein)
- RPL9 (ribosomal protein L9)
- EPC2 (enhancer of polycomb 2)
- RPL35A (ribosomal protein L35a)
- IGF2BP3 (insulin like growth factor 2 mRNA binding protein 3)
- GADD45A (growth arrest and DNA damage inducible alpha)
- GCC2 (GRIP and coiled-coil domain containing 2)
- MORF4L2 (mortality factor 4 like 2)
- SEMA3A (semaphorin 3A)
- SPTAN1 (spectrin alpha, non-erythrocytic 1)
- RAB2A (RAB2A, member RAS oncogene family)
- JUN (Jun proto-oncogene, AP-1 transcription factor subunit)
- ZNF644 (zinc finger protein 644)
- CEP290 (centrosomal protein 290)
- RPL32 (ribosomal protein L32)
- PHF14 (PHD finger protein 14)
- DST (dystonin)
- GULP1 (GULP PTB domain containing engulfment adaptor 1)
- RPS14 (ribosomal protein S14)
- CUX1 (cut like homeobox 1)
- GNB1 (G protein subunit beta 1)
- NAA50 (N-alpha-acetyltransferase 50, NatE catalytic subunit)
- SEMA4B (semaphorin 4B)
- PLEK2 (pleckstrin 2)
- DYM (dymeclin)
- POMP (proteasome maturation protein)
- TRIM44 (TRIM family member 44)
- DDIT4 (DNA damage inducible transcript 4)
- RTN3 (reticulon 3)
- LAMTOR5 (late endosomal/lysosomal adaptor, MAPK and MTOR activator 5)
- ARHGAP5 (Rho GTPase activating protein 5)
- RAPGEF6 (Rap guanine nucleotide exchange factor 6)
- MAN2A1 (mannosidase alpha class 2A member 1)
- PARD3 (par-3 family cell polarity regulator)
- EPB41L4A (erythrocyte membrane protein band 4.1 like 4A)
- GGNBP2 (gametogenetin binding protein 2)
- SERF2 (small EDRK-rich factor 2)
- BCAR3 (BCAR3 adaptor protein, NSP family member)
- COA1 (cytochrome c oxidase assembly factor 1)
- TSC22D2 (TSC22 domain family member 2)
- IGF2 (insulin like growth factor 2)
- ITPR1 (inositol 1,4,5-trisphosphate receptor type 1)
- TCF12 (transcription factor 12)
- RPS17 (ribosomal protein S17)
- CAP1 (cyclase associated actin cytoskeleton regulatory protein 1)
- SPAG16 (sperm associated antigen 16)
- HIP1 (huntingtin interacting protein 1)
- MZT2B (mitotic spindle organizing protein 2B)
- GOLGB1 (golgin B1)
- MED13L (mediator complex subunit 13L)
- OAZ1 (ornithine decarboxylase antizyme 1)
- BMPR2 (bone morphogenetic protein receptor type 2)
- FOXP1 (forkhead box P1)
- ANO6 (anoctamin 6)

Gene set: Monocrotaline_SW 1271
Monocrotaline perturbation in SW 1271 cell line (Tahoe Therapeutics)
